Organism: Homo sapiens
Source: Enrichr library LINCS L1000 Chem Pert Consensus Sigs
Set type: genes differentially expressed after treatment with a drug or compound
Resource: https://maayanlab.cloud/sigcom-lincs/#/Download

Up-regulated or higher (246):
LDOC1, KLK5, EXOSC4, MSX1, ALDH1A3, NFAT5, MYO6, PIK3R1, PMP22, NDUFB7, VPS72, CYC1, CP, CEACAM8, ALG8, PPP1R14B, KCNN4, MT1HL1, NFATC3, RNASE1, DSP, SRC, SSRP1, BHLHE41, FOXC1,
PIGT, GANAB, RRAS2, CHKA, LGR5, PFN2, SELL, EIF1AY, VAMP3, ATAD2, FZD6, RAMP1, GTF2I, FJX1, PUF60, TRAM1, RTN3, TRIM44, VTCN1, CCR7, CPM, TIMP3, RIPK4, MYBL1, NFIB,
GPAA1, GRAMD2B, ITGA6, REG3A, KRT7, CHIT1, EDEM3, C3, SF3B2, DHCR7, CCNE2, FABP4, PSMA7, PTX3, CAT, SPARC, CTSV, CDK6, AMIGO2, POLR1C, POLR2L, SCRIB, ITPR3, GPR171, PLEKHB1,
RPN2, CCL19, NDUFV1, CRABP1, TBC1D31, PSMD2, FNDC3B, ADH1B, EHF, ZNF623, WSB1, LY75, LRIG1, TMX2, OSMR, CST6, IL17RB, RRS1, NT5E, TES, EMX2, YIF1A, EYA2, ATP1A2, IRS2,
MMP9, POLG2, PNN, SLC15A2, COL4A5, AZU1, BPI, MT1E, CCNB1, AQP1, SST, RBM12B, CYP1B1, DHRS3, P2RY13, HOXB6, ADA2, GALNT10, CDKN2C, LTF, MBD2, SLC39A4, TFPI, ESRP1, RARRES1,
DNMT3A, KDM5D, PLPP3, S100B, CALM3, WDR7, MS4A3, NCK1, CXCL10, GNAS, CYB5A, LAGE3, FOLR1, RGCC, DHCR24, JAG1, GABRP, SLPI, ST18, DAD1, CHI3L2, TSPAN4, MT1F, CPE, TNC,
CREB3L2, ASRGL1, STIP1, NOL6, MT1G, EPHA3, CALR, VPS51, POLR2G, CPD, EGFL6, SCARB2, MICALL1, MT1H, MGP, ZNF7, BOP1, PDGFC, PUM1, ADAM9, ANXA11, LTBP3, CA2, CLU, PAPSS1,
LYN, RPS6KA2, DSCC1, EPCAM, SCRG1, COL3A1, TFRC, CXADR, RSRP1, IRX5, LAMP3, SPON1, RAD54B, KCTD12, NR2F6, BTG3, ELANE, TENT5A, DNAJA3, APLP2, LMO3, POLE3, NETO2, CTSG, NELFCD,
HHEX, SAP30BP, PRP4K, OTULINL, DDX3Y, ESYT1, BANF1, THAP12, SSBP2, CEP70, CD47, DEFA4, RPIA, DTX4, EREG, RPS4Y1, GRWD1, GPR37, PLAU, SLC34A2, CPA3, SOCS5, TLR4, ADARB1, F5,
RNF19A, TACSTD2, WDR74, TAF1D, CHN1, SCGB1D2, ARHGAP29, MYO1B, CHI3L1, FGF13, NPIPB3, SRSF10, SDC3, ELF5, HIPK3, CLEC11A, PON3, TRPS1, MECOM, ITK, SMURF2

Down-regulated or lower (247):
ACAA1, ACTA1, ACTC1, ACTN2, ADM, AEBP1, AGT, AKAP10, AKR1B10, ANGPTL2, ANO3, AOC1, ARG2, ARHGAP32, ARPP19, ATF5, ATP6V1D, BAX, BCL3, BIN1, C2CD5, CA12, CALB1, CALML3, CAMK2N1,
CARD10, CCL5, CD163, CD74, CD8A, CDC25B, CDC42BPB, CDK19, CEACAM5, CIAPIN1, CKM, CLCA4, CLCN3, CLTB, CNPY3, COG2, COL6A2, COPS7A, CORO1A, CRCT1, CREBL2, CRISPLD2, CSRP3, CST1, CST4,
CTH, CTPS1, CTSB, CXCL12, CXCL8, CYB561, CYP2C18, DCPH1, DEGS1, DEPP1, DES, DST, DUSP5, ECM1, EEF1A2, EHD3, ENO2, EPN2, ERBB2, F12, FAM53B, FGFR3, FGFR4, FOSL2, GABBR1,
GATA6, GCC2, GLCE, GLUD1, GPRC5A, GPX2, GPX3, GSTA1, GSTA4, HCK, HDDC2, HDGFL3, HILPDA, HIRA, HLA-DPA1, HLA-DPB1, HLA-DRA, HLA-F, HLA-G, HMGB2, HMOX1, HOXA10, HOXC10, HSPA12A, HSPB8,
IDH2, IFI16, IFI27, IFITM1, IFT27, IGF2BP3, INSR, IRF2, IRF8, IVNS1ABP, JCHAIN, KIAA0753, KLF4, KLHL41, KLK11, KLRK1, KRT13, KRT6A, LAMP5, LAP3, LRP4, LSP1, LXN, LY6D, LY96,
LYPD3, LYZ, MAGED2, MAP2K5, MB, MCTP1, METTL9, MMP10, MORF4L1, MSRB2, MYH2, MYL1, MYL2, MYRF, NAMPT, NBEAL2, NEFH, NEFM, NELL2, NID2, NKG7, NMNAT2, NOP53, NPAS2, NPTN,
NPY1R, NR4A1, NRIP1, NRN1, NT5DC2, NTS, NVL, OARD1, OPN3, OSBPL8, P3H2, PCSK1N, PDLIM5, PF4, PFKM, PHACTR1, PIM1, PIP, PLA2G2A, PLAC8, PLEK2, PLEKHJ1, PLEKHO1, PLIN2, PLXNC1,
PPBP, PPP1R15A, PPP1R3C, PRF1, PRKAR1A, PRKAR2B, PSAP, PSMB8, PSPH, PWP1, PYCARD, PYGM, RAB9A, RAD23B, RBM34, RBM47, RTN2, S100A8, SCAMP4, SERPINB2, SH3TC1, SLC27A2, SLC2A1, SLC2A3, SLC4A3,
SLC6A8, SLC7A11, SLN, SMAD3, SMC1A, SPATA20, SPOCK1, SPRR1A, SPRR2B, SPRR3, SPRY4, STC1, SUPV3L1, TFF1, TGIF1, TGM1, TGM3, THBS2, TIMM17B, TM9SF3, TMEM158, TMEM176B, TMEM45A, TMEM50A, TMOD1,
TNNC1, TNNC2, TNNI1, TNNT1, TRAPPC2, TRIM16, TSPAN7, TSPAN8, TTN, TUBB4A, TUFT1, TYMP, UBE3B, UBE3C, UGDH, VCAM1, VEGFA, WASHC3, WDTC1, ZBTB35, ZMIZ1, ZRSR2

Gene list: TFMPP
